# CSNK1D knockdown 96h HT29

Organism: Homo sapiens
Source: Enrichr library L1000 Kinase and GPCR Perturbations
Set type: genes differentially expressed after knockdown, knockout, mutation or overexpression of the named gene
Resource: https://clue.io/

Up-regulated or higher (300):
CDH9, HERC2P3, AFF2, HTR6, PPP6R1, USP49, OR7A17, USP2, TIAM2, C13ORF41, CSNK1E, TRPC6, KIAA1654, MS4A2, KYAT1, ACSBG1, TAS2R4, UBA52, WASL, GCGR, AVPR1B, NFKB2, KPNA6, DNAJC16, ZNF221,
MIR600HG, CNOT4, SDHB, B3GALT1, MAGEB3, ZIC3, INTS15, LOC441601, HCN4, TEX41, CYP2U1, CSF2, SLCO1A2, NOX3, ASCL3, RPAP1, RBM34, RASGRF1, IFNA16, INPP5K, MBTPS1, ZNF287, GYPE, SACK1E, RNPS1,
RPS27A, TAS2R9, HPSE2, GNAT3, LCOR, IPPK, GRIN2B, NOVA1, ADAM5, KLHL35, USH2A, GPR75, KRTAP1-3, TTPAL, SEMA7A, RPL13P5, RGS7, SIK2, DNAH3, UBC, EPHA3, ERCC4, TRMT44, EIF4EBP1, ADAM30,
ARL4D, CHRNA6, ATP6V0A2, TAAR2, DIAPH3, LOC100131532, SEMA6D, SKP1, OR10H3, MINDY2, PDE1C, CGGBP1, ZNF157, SCAND2P, LOC100134713, SHOX, ATG9A, RBMY2FP, GRM6, PFKFB2, ZXDB, GABARAPL3, FLJ11292, MIEF1, IFT38,
KRT83, MTOR, POM121L2, RPLP1, MED13L, AHI1, PHB2, EPS15L1, GOLGA2P5, NMBR, ZNF695, RPS27, POLD4, FOXO4, MS4A5, CYSLTR2, FASTKD4, BRAP, CTAGE1, MKRN3, GPLD1, DOP1B, PPBPP2, CLDN14, PCDHGB6,
CHD2, NPC1, MAGEB4, LOC100505960, APBB2, CHRNA10, OR1G1, COX10, PUM1, OR2B2, KIR2DL1, USP29, VPS50, SPATA2, IST1, NEU2, OTUD7B, IFNA21, AKIRIN2-AS1, QPCTL, STRAP, CXCL2, SLC5A4, KIAA0319, PAFAH2,
ZNF205-AS1, GUCA1B, ATP5F1A, TMCO1, ADRA1A, FAM66D, LOC646934, TNPO2, CYLC1, MYLK, TMEM222, TNN, DRICH1, ZNF208, BBS9, VPS33A, TAS2R1, SPACA1, PHEX, TMUB2, THPO, HTR1D, MARCHF3, GUCY2F, SP1,
GFM1, PHF8, TXNL4B, OR7C2, POLR1F, RND2, ODAD2, ELAC2, GPR176, SLC19A4P, HRH2, WNT8B, PEX5, CYP2B6, RSU1, C2orf72, SP4, IP6K1, XKR8, CEBPG, MASP1, IL22, ANKRD26, SUPT7L, FAM32A,
DSTNP2, MCM3AP, LGALS13, ARFIP2, CBR1, CADPS, MTNAP1, NFKBIB, ZCCHC4, PKD1L1-AS1, LOC100093698, CAST, ULBP1, KIAA0509, OR7A10, NYX, TCF20, SMIM2, CABP5, LOC100507009, RHCE, PKIG, NR2C1, PACC1, PPP2R1B,
RPS2P45, CBLB, PDE6H, PRKAR2A, DNAH2, MAU2, CCDC30, NOS1AP, N4BP3, FETUB, SNX3, PHLPP2, ONECUT1, AP4E1, ALOXE3, A4GNT, SERPINA3, GID4, FLJ11710, EPB41L5, ZCWPW1, NDUFAF5, PVT1, CDK13, GDAP1,
PSORS1C1, SCRN3, OR2J2, GCC1, STIMATE, TBR1, MAML3, RBKS, TIMP2, LRAT, RHD, UBE2D4, KLHL18, KRT38, GSK3A, ZIC4, RREB1, GDPD2, IKZF2, DIAPH2-AS1, HRH4, LRP2BP, SPPL2B, CRCP, KRTAP2-4,
PSMD9, HK1, PIK3R2, HCG4B, EIF3F, GRIK1, KNL1, TUBGCP4, MUC8, SHCBP1L, MLNR, IFNA14, PPP2R5B, CHERP, RALA, WDTC1, RAVER2, CPS1-IT1, NR6A1, JTB, WIZ, NSD3, NOP2, EYA3, TLL1

Down-regulated or lower (300):
ABCD2, ADGRG1, ADRA1D, ADRB1, AGRP, ALX4, AMH, ANXA2P1, AP4S1, APPBP2, ARHGAP10, ARHGAP28, ARHGEF11, ASCL2, ASMTL-AS1, ATF1, ATXN7L1, AURKB, AVP, AVPR1A, AVPR2, BNIP1, BNIP3, BRCA1, BRF1,
BRSK2, CACNA1E, CACNG2, CASKIN2, CCAR2, CCDC134, CD320, CD6, CDC45, CDH20, CDH8, CDK1, CDKL5, CDKN2A, CENPM, CEP250, CHEK2, CHRNA4, CIITA, CLDN11, COG7, CPNE3, CROCCP3, CSF2RA, CTDSPL,
CTNNAL1, CUL5, CUL7, CYP2A7P1, DAPK2, DCHS2, DCTD, DDB2, DENND2D, DGKQ, DLGAP2, DLX6, DNMT1, DOCK6, DUOX1, EDA, EDN2, EEF1A1, ELP6, EML3, ESRRB, ETV3, EWSR1, EZH2, FAIM2,
FAM120C, FAM215A, FBXW4P1, FCAR, FLJ13224, FLT3LG, FN3K, GABRB2, GADD45GIP1, GAS8-AS1, GATA2, GDAP2, GFRA2, GGA3, GLOD4, GNPDA1, GPR25, GPR31, GPR50, GRIK4, GRIN2D, H1-1, H2BC11, H2BC12, H3-4,
H3C2, H4C13, H4C2, H4C5, H4C7, HAP1, HEYL, HOXB8, HOXD12, HS3ST3B1, HTR1A, HTR3B, HTR7, ID2B, IFNA6, IFNB1, IGKV1D-8, IGLV6-57, INO80D, IRS4, ITPK1, KCNAB3, KCNH1, KCNH4, KCNJ4,
KCNJ9, KCNQ4, KCTD2, KIF26B, KLF15, KLHL22, KLHL23, KRT8, L3MBTL1, LAP3, LBX1, LILRA5, LILRP2, LLGL2, LLPH, LMAN2, LOC100131825, LOC100272228, LOC100507619, LOXL1, LY6G6E, MAGEC3, MAGOH2P, MAN1A2, MAPK4,
MAPK8IP3, MBOAT7, MCMBP, MED31, MIF, MIR622, MLL4, MLLT1, MLN, MON2, MRE11, MRPL22, MRPS18C, MRPS7, MSH6, MTA1, MTHFD2, MTHFR, MTNR1A, MTRF1L, MUSK, MYH13, NCAPH2, NENF, NFIX,
NKTR, NTN1, NUP54, NUP85, OBSCN, OPRL1, OR3A2, OSBPL7, OSGEP, P2RX2, P2RY10, P2RY4, PAFAH1B3, PAX1, PAX7, PCDHA2, PCDHA5, PCDHGA1, PCIF1, PDE6B, PDS5B, PFKL, PHAF1, PHKG2, PLA2G2F,
PLXNB2, PMM2, POFUT2, POGZ, POU3F4, POU4F3, POU6F2, PPCDC, PPP1R2C, PPP1R37, PRAMEF11, PRDM16, PRDM9, PRX, PSMD4, PYGO1, QTGAL, RAE1, RBBP9, RBM12, RBMX2, RBMXL2, REEP5, RGR, RGS14,
RIF1, RPL13A, RPL27, RPL32, RPL9, RPS12, RPS18, RPS3A, RPS4X, RPS6, RUNX2, RWDD3, RXFP3, S100A13, SACM1L, SAFB, SCN7A, SEC14L3, SEC24D, SEMA3D, SGF29, SHH, SIGLEC7, SIVA1, SKIC8,
SLC14A2, SLC25A4, SLC25A42, SLC2A6, SLC4A5, SLC52A1, SLC8A1, SMAD6, SNX1, SOCS3, SOX1, SPEF1, SPR, SSTR5, SSX5, SUMO2, SUMO4, SYPL1, TADA2A, TBC1D2B, TBP, TBX10, TEF, TEX13B, TFAM,
TIMELESS, TLL2, TMEM109, TMEM39A, TMEM94, TNKS, TOM1L2, TRAIP, TRIM46, TRNAU1AP, TSSK1B, TUBGCP2, TXNRD2, USP19, USP22, WDHD1, WNT1, WNT6, ZNF132, ZNF324B, ZNF335, ZNF460, ZNF518A, ZNF771, ZPR1P1
